Organism: Homo sapiens
Source: Harmonizome dataset Carcinogenome Chemical Perturbation Carcinogenicity Signatures
Set type: small molecule perturbation
Association: gene-small molecule perturbation associations by differential expression of gene following small molecule perturbation
Measurement: gene expression by L1000 assay

Increased expression (82):
CDPF1, AGR2, ADGRE5, RGS2, LRP10, STAP2, DDB2, C2CD2, HERC6, CAPN1, ST6GALNAC2, NOTCH1, AAMDC, ZNF586, INPP1, MICALL1, INPP4B, POLD4, SLC2A6, NUDT9, GATA3, RSF1, TICAM1, ST3GAL5, ALG8,
CLNS1A, MVP, SESN1, SLC44A4, ELMO3, MUC1, TRIM22, CAPN3, PHKB, SPAG4, STK10, CEMIP2, COX8A, LSP1, PYCARD, RAB38, BAX, P2RY2, S100A14, APOBEC3C, MAST4, INPPL1, SQOR, TSPAN1, GRN,
NADSYN1, DDR1, THAP12, TIGAR, IGHMBP2, BTG2, MX1, DUSP14, ARAP1, NDUFS8, PAAF1, MINDY1, SYTL2, PITPNM1, PRRG2, ZNF671, REPS2, HHAT, TCEAL4, DHRS11, STXBP1, CEL, UVRAG, GJB5, FHL2,
FXYD3, CDK7, NISCH, ATP6V1H, MSRB1, RPP38, RTP4

Decreased expression (77):
- PSRC1 (proline and serine rich coiled-coil 1)
- PPP2R3C (protein phosphatase 2 regulatory subunit B''gamma)
- NCAPD2 (non-SMC condensin I complex subunit D2)
- CCNB1 (cyclin B1)
- RPA3 (replication protein A3)
- CDC20 (cell division cycle 20)
- PLK1 (polo like kinase 1)
- UBE2C (ubiquitin conjugating enzyme E2 C)
- HMGCS1 (3-hydroxy-3-methylglutaryl-CoA synthase 1)
- TOMM34 (translocase of outer mitochondrial membrane 34)
- CHIC2 (cysteine rich hydrophobic domain 2)
- CCNB2 (cyclin B2)
- IGFBP1 (insulin like growth factor binding protein 1)
- TARBP1 (tRNA guanosine 2 -O-methyltransferase TARBP1)
- THAP11 (THAP domain containing 11)
- CDKN1B (cyclin dependent kinase inhibitor 1B)
- KIF14 (kinesin family member 14)
- LBR (lamin B receptor)
- VDAC1 (voltage dependent anion channel 1)
- FBXO5 (F-box protein 5)
- MRGBP (MRG domain binding protein)
- KIF20A (kinesin family member 20A)
- OSGIN2 (oxidative stress induced growth inhibitor family member 2)
- TIMP1 (TIMP metallopeptidase inhibitor 1)
- ASPM (assembly factor for spindle microtubules)
- DNM1 (dynamin 1)
- BCCIP (BRCA2 and CDKN1A interacting protein)
- PUS7 (pseudouridine synthase 7)
- BRIX1 (biogenesis of ribosomes BRX1)
- SCRG1 (stimulator of chondrogenesis 1)
- SAP30 (Sin3A associated protein 30)
- MT1X (metallothionein 1X)
- C1QBP (complement C1q binding protein)
- CENPA (centromere protein A)
- KDM3A (lysine demethylase 3A)
- RPIA (ribose 5-phosphate isomerase A)
- TTYH1 (tweety family member 1)
- BIRC5 (baculoviral IAP repeat containing 5)
- PSMG1 (proteasome assembly chaperone 1)
- CDO1 (cysteine dioxygenase type 1)
- S100A8 (S100 calcium binding protein A8)
- CSGALNACT1 (chondroitin sulfate N-acetylgalactosaminyltransferase 1)
- EGR1 (early growth response 1)
- ATG3 (autophagy related 3)
- KIF11 (kinesin family member 11)
- EZH2 (enhancer of zeste 2 polycomb repressive complex 2 subunit)
- DEPDC1 (DEP domain containing 1)
- WASF1 (WASP family member 1)
- RRAGA (Ras related GTP binding A)
- MTHFD2 (methylenetetrahydrofolate dehydrogenase (NADP+ dependent) 2, methenyltetrahydrofolate cyclohydrolase)
- CDCA3 (cell division cycle associated 3)
- ARHGAP11A (Rho GTPase activating protein 11A)
- CEP170 (centrosomal protein 170)
- HMGB2 (high mobility group box 2)
- DNAJC2 (DnaJ heat shock protein family (Hsp40) member C2)
- ACAA1 (acetyl-CoA acyltransferase 1)
- HHEX (hematopoietically expressed homeobox)
- ZFHX4 (zinc finger homeobox 4)
- FAIM (Fas apoptotic inhibitory molecule)
- PHF10 (PHD finger protein 10)
- RBM12B (RNA binding motif protein 12B)
- C1QB (complement C1q B chain)
- DNAAF2 (dynein axonemal assembly factor 2)
- DDIT4 (DNA damage inducible transcript 4)
- RHOBTB3 (Rho related BTB domain containing 3)
- NEIL3 (nei like DNA glycosylase 3)
- BYSL (bystin like)
- MARCHF5 (membrane associated ring-CH-type finger 5)
- EBNA1BP2 (EBNA1 binding protein 2)
- RSBN1 (round spermatid basic protein 1)
- TWNK (twinkle mtDNA helicase)
- ASXL1 (ASXL transcriptional regulator 1)
- CDKN3 (cyclin dependent kinase inhibitor 3)
- CCT5 (chaperonin containing TCP1 subunit 5)
- TCERG1 (transcription elongation regulator 1)
- INHBB (inhibin subunit beta B)
- CUTC (cutC copper transporter)

Set: CRCGN016_MCF10A.WT.HP_24H:B24
chlorambucil 11.06 um perturbation at 24 h in MCF10A.WT.HP (Carcinogenome)
